# Methyl aminolevulinate (hydrochloride)_NCI-H596

Organism: Homo sapiens
Source: Harmonizome dataset Tahoe Therapeutics Tahoe 100M Perturbation Atlas
Set type: drug perturbation
Association: gene-drug perturbation associations by differential expression of gene following drug perturbation
Measurement: gene expression by RNA-seq

Methyl aminolevulinate (hydrochloride) perturbation in NCI-H596 cell line (Tahoe Therapeutics)

Increased expression (100):
LRRC49, MMAB, BNIP3L, TIMP3, FN1, MYOF, KTN1, UGCG, RBMS3, PDIA3, DST, SBF2, GPC6, DSCAM, MBD5, KDM6A, RSRC2, IQGAP1, GSK3B, CLTC, HSP90B1, COG6, FNDC3A, NCOR1, STRN3,
GARS1, ITPR1, PRELID2, ACSL3, DENND4C, PITPNC1, MBNL1, MDM2, RICTOR, RBM39, SETD5, SNX25, ESYT2, EWSR1, MAGI2, MKI67, EGFR, GBE1, USP34, USP15, PDPK1, ITGA2, NAMPT, GPHN, HIVEP3,
HDLBP, KDM3A, CHD1, ARFGEF2, CNOT1, MDGA2, RIGI, PTPN12, KMT2E, TRA2A, CHSY1, ATXN1, PICALM, FMNL2, SEC31A, PAN3, RAB1A, COG5, MARK3, LUC7L3, KIF5B, ZNF638, MBNL2, KLF5, USP3,
DYRK1A, SF3B1, YAP1, B2M, GPRC5A, FAM13A, UBC, SCD, FNIP1, MKLN1, SRPK2, AKAP9, HNRNPA2B1, MED13, IFIH1, MON2, SERPINE2, OGA, NAP1L1, KMT2C, PUM2, MAP4K5, SNTB1, UBE2E2, RNF145

Decreased expression (100):
GAPDH, VIM, ASPH, RPLP2, IFIT2, TPT1, TMSB10, RPS16, FNDC3B, LRP1B, HSP90AA1, ITGA6, EIF1, SNX9, NKD1, MT2A, RPLP1, PABPC1, CALM2, NFAT5, RPS8, DCBLD2, RPS27A, LAMA4, PPP3CA,
ERO1A, HNRNPH1, RPL19, RPL23, PARD3, ACTG1, LAMB3, HSP90AB1, ARIH1, KAT6B, MAML3, RPL12, RBPJ, LDHA, SMC3, TCF7L2, JMJD1C, GMDS, HERC4, FTL, MED13L, TBC1D22A, TBC1D8, GNAS, RPS19,
LRRFIP1, RACK1, EIF4G2, AFF4, ANKRD12, PLCB1, ARHGAP32, JUN, CDC42BPA, RPLP0, EGR1, SND1, NPEPPS, TAS2R14, UBE2K, HNRNPK, PRKCA, RPL37, TM4SF1, EZR, NR3C1, RPS24, ZBTB20, SP100, MACF1,
BBX, ZNF207, MAP4, PDE4D, RPL26, CHCHD2, RPL27A, EXT1, RERE, IGF2, SPATA13, TNPO1, RPL11, SMG1, ERRFI1, RPL35A, YWHAB, PPP2R5C, PTMA, MCL1, EIF4G3, WASF2, BPTF, YWHAE, KHDRBS1
